# Met knockout mouse GSE4451 sample 2001

Organism: Mus musculus
Source: Enrichr library Gene Perturbations from GEO
Set type: genes differentially expressed after knockdown, knockout, mutation or overexpression of the named gene
Resource: http://www.ncbi.nlm.nih.gov/geo/

Up-regulated or higher (318):
9530086O07Rik, 9530006C21Rik, Acox1, Nfxl1, Kmt2e, Coasy, Tbc1d19, Itga7, Slc67a1, Clip1, Traf1, Bmp2, Slc16a1, Gvin-ps5, Alpl, H1f2, C1qtnf12, Irak1bp1, Agbl3, 6030492E11Rik, Pgcka1, Ndufa6, Gpr180, Zfp81, Txnip,
Kalrn, Phyh, Zfp617, 4931402G19Rik, Phkg1, Trak1, Cd81, Ddx59, Vav1, Nbeal1, Capn8, Fshb, Trim7, Tmem238l, Chmp1b, D16Jhu11e, Vmn1r42, Afp, Tmem217, Gsta3, Kdf1, Gsx2, Pigr, Mat1a, Nt5dc2,
6530409C15Rik, Cts6, Aldh1a7, Ugt2b37, 1700022E09Rik, Slc37a4, Tpm2, Cd14, Mdp1, Steap4, Zp3r, Pon3, Ldhb, Ethe1, Arsk, Sntb1, Osbpl5, Cyp2c37, 1700012A03Rik, Apoa2, Chn2, Hgd, Ceacam2, Ntng1, H2-M2,
Maf, Ly6d, 4933407I05Rik, Ttpa, 2900060L22Rik, Ucp2, Gpam, Saa3, Cxadr, Lrp1, Deptor, Pih1d1, Tnnt2, Cxcl9, Nckipsd, Anxa6, Fga, Ubd, Hif1a, Ech1, Cxcl5, Gbp4, Arvcf, Idua, Parva,
Nat8f5, Cog8, Notch4, Ephx2, Elavl3, Cpb2, Tmem37, Snord23, Gas2l1, Or7a37, 2310003N18Rik, C4bp, S100a6, Itm2b, Hacd1, D530015H24Rik, Slc44a3, Akr1c14, Mettl27, Zp3, Cap2, Mpc1, 9530026F06Rik, Scarb2, Zfp706,
Ifitm2, Ankfy1, Aass, Gpi1, Hfe, Bace1, Ssmem1, Azgp1, Caly, Kctd17, Idh1, 4930524O08Rik, 4930570G05Rik, 9130604C24Rik, Cyp2d9, Or13c7e, Mylpf, Scnn1a, Sgcb, Robo1, Grb14, Ccdc121, Aldh1l1, Ccni, Cttnbp2,
Podxl, 1810007C17Rik, Ak3, Aldh1a1, Pdcd6, Hjv, Cux1, Acad11, Pop4, Decr1, Gckr, F13b, Mettl9, Fasn, Sorbs2, Crot, Cyp27a1, Cyp3a41a, Nfib, Ctsc, Sdha, Lcat, Marco, Itfg1, Agt,
Cmbl, Tgfb3, Aldob, Trabd, Meg3, Krtap19-9b, Calm2, 5230400M06Rik, Fgg, Ppp2r3d, Foxd3, Acaca, Prss21, A930009K04Rik, Creb3l3, Krt23, Sp100, Gch1, Vcl, Aox1, Rhot1, Zcchc9, Tef, Orm2, Snx10,
Nudt7, Crisp3, Neurl3, Egfl6, Dbx1, Syn1, Dhrs3, Lrg1, Khk, Tnfrsf1a, Mdh1, Dnajc22, Ren1, Abcb4, Iigp1, Eola1, Efnb1, Gm8096, 4930520E11Rik, Ulk2, Tcn2, Cyp2j6, Col25a1, F5, Pygl,
Stau2, Wwc1, Msrb1, Sema4g, C030039E19Rik, Rnf14, Cyp2a4, Trim16, Plekha5, Anpep, Rnf125, Plpbp, Alas1, Tbc1d15, Ccl9, Gstm3, Rmdn1, S100a1, 4932443L11Rik, Galnt3, Tpm1, Gcdh, Asgr1, Fetub, Prdx2,
Ctla2a, Rbsn, Myl9, 4930592I03Rik, Itga3, Dbi, Edn1, Cyp4b1, Tesk1, Saxo6, Hnmt, Clpx, Cnn2, Cpa3, Adk, Psg21, Scd1, Il36a, F9, Kcnq1, Acsm3, Paqr9, Tecr, Kynu, Cd47,
Pgap2, Fbxo9, Dstn, Cd302, Ugt2b1, Ctsl, F10, 6720468P15Rik, Rdh10, Gas7, Nadk2, Brap, Erbin, Pink1, Muc6, G6pd2, Nedd4, Cacul1, Gsto1, Gpbp1l1, Cfi, Abca3, Gstm2, Slpi, Hsd17b8,
Khdrbs3, Gpr15lg, Foxp4, Ghr, Rnaseh2c, Il34, Adh1, Pik3r1, Mapre3, Dpp4, Liph, Pus10, C430039J01Rik, Nfe2l2, 2010008C14Rik, Baat, Avil, Ccny

Down-regulated or lower (282):
Rab3b Mettl6 Brd2 Htra2 Gdf11 Syt9 Zfp52 Dusp14 Ogfr Cep170 Selenot 2900024I21Rik 2500004C02Rik Tmem128 Gnl2 B430319H21Rik Vps26a Trappc5 Tomm5 Adi1 4930572C08Rik Pcnx4 Cth 2810433H14Rik Tlnrd1
Med17 Rian Golph3 7330404K18Rik Zc3h11a BC029722 2210009P08Rik Ddx18 2900002M20Rik Snrnp200 Smox Eaf1 Smarca5 Snora47 4933408A14Rik 2610034O05Rik Pinlyp Mon1a 2810404I24Rik 4931430N09Rik 4930485G23Rik Fst Trpm1 Tuba1c Ier2
Psat1 Msmo1 Nup58 1700125H03Rik 4930529K09Rik Atp6v0b Tmem254 Slc29a1 Sgca Ak7 Tbccd1 Appbp2 4930528D03Rik Pyy 2310046G18Rik Coq10b 1600014C10Rik Zfp108 Rad51b 4930470H14Rik Clic1 Atg12 Zwint Cyc1 Klhdc4
Dusp1 H2al1m Trbv1 Lrrc59 Igkv1-133 Btc Fabp1 Zc3hav1 Natd1 H1f4 4921525D07Rik Ggct Hnrnpu Pde1a Tgif1 Ca13 Inf2 Fam204a Prodh Pole3 4933428C19Rik Get4 Cdkn1a 2410006H16Rik Serpina3c
Pdgfrl Grpel2 Tomm20 Fam32a 2700046A07Rik Ddx27 Btg1 Epha2 Ptges3l 4930401O12Rik Arl4a 4930511A08Rik 1700047G07Rik Nop58 Nhej1 4931414P19Rik Sult1e1 Tmem41b Wipi2 Pprc1 Slc25a30 5330423I11Rik Ikzf5 Dbndd2 Slc1a3
Brs3 Zfand2a B430105A11Rik Stfa1 Rnf19b Soat1 Tardbp Trp53inp1 Avpi1 Fhl2 Ccl3 Ppa1 Sapcd2 Cbx6 Eif4a1 Myo9b Rps6ka6 Tafa5 Lmbr1 Ccdc172 2310061D13Rik Smurf1 Tipin Mrap Zmym1
Sdad1 Bbs10 2310033P09Rik Lxn Krt18 2500002B13Rik Lhx9 Vrk2 2010110G14Rik Armc6 Scarna8 4930527L19Rik Pear1 6030460B20Rik Pitpnc1 Ubl7 Pdia4 Polr1f Snord13 Kin Fdft1 Camp Snrpf Timmdc1 Defa-rs10
1700102P08Rik Eif1ax Slc8b1 Tex54 C030005H24Rik Lims2 Tubb6 Epg5 Srbd1 Zcchc10 Ak4 Serpina12 Nudt16l2 4930484H19Rik 7330423F06Rik Snord3a Tomm40 Panx3 Traf4 Jun Lyar Dynll1 Zfp90 Igkv4-74 Cxcr2
Cish Stx1b Trim33 5730437C11Rik Ciao2b Nsun2 Slc25a25 Anapc16 Srfbp1 Ppp1r15a Gsta2 Nme1 Tubb3 Dsp Kdm3a Epb41l3 Naif1 Spire1 Ier3ip1 Pgk2 2600014E21Rik Gpc2 Srpk1 Cpd Med31
Wsb1 Ak8 Abcd4 9130214F15Rik Stk10 5830411K02Rik Pdia6 8430419K02Rik Spg21 Hmga1 Eya4 Ssr2 Nr6a1 Zfp428 Gab1 Kdm5b Snrpd2 Tmem174 Hat1 Phlda1 Rev1 Gm16867 Kpnb1 Nop56 Iqcf1
Tvp23b Mb21d2 Krtcap3 Khdc4 Eif2ak2 Rwdd4a Topors Rps19bp1 Sox11 Rbbp6 Ets1 Sh3pxd2a Slc7a6os 1700016K05Rik Rbp4 Pcf11 2010109N18Rik 1700023D08Rik 4931420L22Rik Rala Ca3 Acan Moap1 Fgd6 Riok2
1700057D03Rik Mid1 Cenps Egr1 4921507G05Rik Cxcl2 Msl1

Study: GSE4451
